Organism: Homo sapiens
Source: Enrichr library LINCS L1000 Chem Pert
Set type: genes differentially expressed after treatment with a drug or compound
Resource: https://clue.io/

Up-regulated or higher (82):
ABCG1, ADAP1, ADH5, ADRA2B, AGPAT5, APMAP, ARFIP1, ARID1A, ARID5B, ASB4, ATP6V0A1, ATP6V0B, AURKA, BTBD2, BTF3P11, BTNL2, BUB1, C11orf71, CASQ1, CCDC144A, CCDC59, CCKBR, CCNB2, CDC14A, CDC14B,
CDC23, CENPE, CEP72, CLCN3, CORO1A, CYP1A2, CYTH1, DACT1, DDX4, DNAJC6, DNTTIP2, ECPAS, EFNB2, ERG28, FBXO21, GPER1, GRM5, GYPA, HEY1, HLA-DRA, HNF4A, HNRNPR, HS3ST3A1, IFFO1, IGFBP1,
IRS1, ITGA4, ITGBL1, KIAA0319L, LAP3, LGI1, LILRB3, LPCAT4, MOG, NCAPD2, NCK1, NPAS2, NPHP4, P2RY13, PLS1, PRCP, PRDM10, PRDM16, PRDM2, PRDX1, PSORS1C2, PTGDR, PYGL, SMYD3, SORBS3,
STX1A, TFDP1, TMEM109, TRIM13, UBQLN2, XIST, ZNF451

Down-regulated or lower (102):
- ABHD5 (abhydrolase domain containing 5, lysophosphatidic acid acyltransferase)
- ABR (ABR activator of RhoGEF and GTPase)
- ADGRV1 (adhesion G protein-coupled receptor V1)
- ADSS2 (adenylosuccinate synthase 2)
- AGER (advanced glycosylation end-product specific receptor)
- AK2 (adenylate kinase 2)
- AKT1 (AKT serine/threonine kinase 1)
- AKTIP (AKT interacting protein)
- ALDOA (aldolase, fructose-bisphosphate A)
- ALDOB (aldolase, fructose-bisphosphate B)
- AMIGO2 (adhesion molecule with Ig like domain 2)
- ANGPT2 (angiopoietin 2)
- ANKRA2 (ankyrin repeat family A member 2)
- APOC1 (apolipoprotein C1)
- APOC4 (apolipoprotein C4)
- APOE (apolipoprotein E)
- APOOL (apolipoprotein O like)
- ARFRP1 (ARF related protein 1)
- ARHGAP35 (Rho GTPase activating protein 35)
- ARL3 (ARF like GTPase 3)
- ARPP19 (cAMP regulated phosphoprotein 19)
- ASAP3 (ArfGAP with SH3 domain, ankyrin repeat and PH domain 3)
- ASGR2 (asialoglycoprotein receptor 2)
- ATP6V0C (ATPase H+ transporting V0 subunit c)
- ATXN7L1 (ataxin 7 like 1)
- BCL7A (BAF chromatin remodeling complex subunit BCL7A)
- BRCA2 (BRCA2 DNA repair associated)
- C6orf62 (chromosome 6 open reading frame 62)
- CALY (calcyon neuron specific vesicular protein)
- CARMIL1 (capping protein regulator and myosin 1 linker 1)
- CD24 (CD24 molecule)
- CD59 (CD59 molecule (CD59 blood group))
- CDK10 (cyclin dependent kinase 10)
- CDK6 (cyclin dependent kinase 6)
- CDKN1C (cyclin dependent kinase inhibitor 1C)
- CDKN2D (cyclin dependent kinase inhibitor 2D)
- CFAP68 (cilia and flagella associated protein 68)
- CHL1 (cell adhesion molecule L1 like)
- CHMP6 (charged multivesicular body protein 6)
- CLDN7 (claudin 7)
- CLN5 (CLN5 lysosomal BMP synthase)
- CMAS (cytidine monophosphate N-acetylneuraminic acid synthetase)
- COG7 (component of oligomeric golgi complex 7)
- COX7A2 (cytochrome c oxidase subunit 7A2)
- CRTC3 (CREB regulated transcription coactivator 3)
- CRY2 (cryptochrome circadian regulator 2)
- CUL4B (cullin 4B)
- DKK3 (dickkopf Wnt signaling pathway inhibitor 3)
- DPY19L2P2 (DPY19L2 pseudogene 2)
- DTX2 (deltex E3 ubiquitin ligase 2)
- EPRS1 (glutamyl-prolyl-tRNA synthetase 1)
- EVA1B (eva-1 homolog B)
- FDFT1 (farnesyl-diphosphate farnesyltransferase 1)
- FERMT2 (FERM domain containing kindlin 2)
- GABRA4 (gamma-aminobutyric acid type A receptor subunit alpha4)
- GABRP (gamma-aminobutyric acid type A receptor subunit pi)
- GP9 (glycoprotein IX platelet)
- GPRASP3 (G protein-coupled receptor associated sorting protein family member 3)
- GYS1 (glycogen synthase 1)
- IGHM (immunoglobulin heavy constant mu)
- IL27RA (interleukin 27 receptor subunit alpha)
- IMPDH1 (inosine monophosphate dehydrogenase 1)
- KCNJ12 (potassium inwardly rectifying channel subfamily J member 12)
- LSM14A (LSM14A mRNA processing body assembly factor)
- MLX (MAX dimerization protein MLX)
- MYBL2 (MYB proto-oncogene like 2)
- NPR2 (natriuretic peptide receptor 2)
- NSUN5P1 (NSUN5 pseudogene 1)
- PEA15 (proliferation and apoptosis adaptor protein 15)
- PLXDC1 (plexin domain containing 1)
- PLXNA1 (plexin A1)
- PON1 (paraoxonase 1)
- PPP1R14B (protein phosphatase 1 regulatory inhibitor subunit 14B)
- PROS1 (protein S)
- PTK2B (protein tyrosine kinase 2 beta)
- PTPRO (protein tyrosine phosphatase receptor type O)
- PWP1 (PWP1 homolog, endonuclein)
- RAC2 (Rac family small GTPase 2)
- RFPL2 (ret finger protein like 2)
- RFX1 (regulatory factor X1)
- SERPINA6 (serpin family A member 6)
- SH3BP5 (SH3 domain binding protein 5)
- SIKE1 (suppressor of IKBKE 1)
- SLC30A10 (solute carrier family 30 member 10)
- SLC38A6 (solute carrier family 38 member 6)
- SMC1A (structural maintenance of chromosomes 1A)
- SOX11 (SRY-box transcription factor 11)
- SPINK2 (serine peptidase inhibitor Kazal type 2)
- SRC (SRC proto-oncogene, non-receptor tyrosine kinase)
- TDRD3 (tudor domain containing 3)
- TSKU (tsukushi, small leucine rich proteoglycan)
- VCAN (versican)
- XBP1 (X-box binding protein 1)
- ZNF783 (zinc finger protein 783)
- ZNF79 (zinc finger protein 79)
- ZNF821 (zinc finger protein 821)
- ZNF83 (zinc finger protein 83)
- ZNF862 (zinc finger protein 862)
- ZNHIT2 (zinc finger HIT-type containing 2)
- ZNHIT6 (zinc finger HIT-type containing 6)
- ZSCAN12 (zinc finger and SCAN domain containing 12)
- ZSCAN16 (zinc finger and SCAN domain containing 16)

Gene list: CPC016 A549 6H-halcinonide-10.0
